Organism: Homo sapiens
Source: Harmonizome dataset LINCS L1000 CMAP Signatures of Differentially Expressed Genes for Small Molecules
Set type: small molecule perturbation
Association: gene-small molecule associations by differential expression of gene following small molecule perturbation
Measurement: gene expression by L1000 assay

Increased expression (13):
- 1060P11.3
- ADCY9 (adenylate cyclase 9)
- ADO (2-aminoethanethiol dioxygenase)
- BICD2 (BICD cargo adaptor 2)
- CHIC2 (cysteine rich hydrophobic domain 2)
- GATA3 (GATA binding protein 3)
- GLRX (glutaredoxin)
- HES1 (hes family bHLH transcription factor 1)
- MACF1 (microtubule actin crosslinking factor 1)
- PHYH (phytanoyl-CoA 2-hydroxylase)
- PTGDS (prostaglandin D2 synthase)
- RCAN1 (regulator of calcineurin 1)
- TIPARP (TCDD inducible poly(ADP-ribose) polymerase)

Decreased expression (5):
COLEC12 MLPH SELENOP SPDEF TWIST1

Gene set: BRD-K93623501_NCGC00186101-01_VCAP_6.0_h_10.0_um
